Gene set: BRD-K64642496_-666_A673_6.0_h_40.0_um
Species: Homo sapiens
Database: Harmonizome dataset LINCS L1000 CMAP Signatures of Differentially Expressed Genes for Small Molecules
Set type: small molecule perturbation
Association: gene-small molecule associations by differential expression of gene following small molecule perturbation
Measurement: gene expression by L1000 assay

Increased expression (89):
1060P11.3 ADD3 ANXA3 ARHGAP29 ASNS C3 C7 CANX CASP2 CCNG2 CD24 CDKN1C CEBPB CHAC1 CLIC4 CLU COLEC11 COPA CTTN CYP51A1 DDIT3 DDIT4 DDX3Y DHCR7 DLK1
DNAJC10 EPRS1 EREG EZR FKBP5 FOXC1 G6PD GASK1B GNS GPR37 GULP1 H2BC5 HERPUD1 HMGCS1 HOMER3 HSP90B1 HYOU1 IDI1 IGFBP4 IL6ST INSIG1 KRT19 LEPR LOC100505650 LTF
LUM MAP7 MBNL2 MCL1 ME1 NAMPT NEAT1 NPY1R NUPR1 OSBPL1A PCK2 PDIA6 PEG10 PRKAR2B PTP4A1 PXDN RELN RND3 RRAS2 S100A8 S100P SCARB2 SCD SERPINE2 SET
SLC75A1 SNAP23 SPINT2 STC2 STX16 TACSTD2 TLR4 TPD52 TPP1 TTN TXNIP WSB1 YWHAZ ZNF83

Decreased expression (69):
- ABHD2 (abhydrolase domain containing 2, acylglycerol lipase)
- ADGRL2 (adhesion G protein-coupled receptor L2)
- BCHE (butyrylcholinesterase)
- BPHL (biphenyl hydrolase like)
- CCNF (cyclin F)
- CD200 (CD200 molecule)
- CD44 (CD44 molecule (IN blood group))
- CD8A (CD8 subunit alpha)
- CD93 (CD93 molecule)
- CDC25A (cell division cycle 25A)
- CEACAM5 (CEA cell adhesion molecule 5)
- CEMIP2 (cell migration inducing hyaluronidase 2)
- CHERP (calcium homeostasis endoplasmic reticulum protein)
- CIAPIN1 (cytokine induced apoptosis inhibitor 1)
- EFCAB14 (EF-hand calcium binding domain 14)
- EIF1AX (eukaryotic translation initiation factor 1A X-linked)
- EPHB3 (EPH receptor B3)
- FCGBP (Fc gamma binding protein)
- FEZ1 (fasciculation and elongation protein zeta 1)
- FOXO1 (forkhead box O1)
- GAS1 (growth arrest specific 1)
- GPX2 (glutathione peroxidase 2)
- HOXC6 (homeobox C6)
- HPGD (15-hydroxyprostaglandin dehydrogenase)
- IGHM (immunoglobulin heavy constant mu)
- IGKV1-5 (immunoglobulin kappa variable 1-5)
- IGKV4-1 (immunoglobulin kappa variable 4-1)
- IGLL3P (immunoglobulin lambda like polypeptide 3, pseudogene)
- IL7R (interleukin 7 receptor)
- INAVA (innate immunity activator)
- ITM2A (integral membrane protein 2A)
- JMJD6 (jumonji domain containing 6, arginine demethylase and lysine hydroxylase)
- LMNB2 (lamin B2)
- LSM5 (LSM5 homolog, U6 small nuclear RNA and mRNA degradation associated)
- LYPD1 (LY6/PLAUR domain containing 1)
- MAP2K3 (mitogen-activated protein kinase kinase 3)
- MEIS2 (Meis homeobox 2)
- MMP9 (matrix metallopeptidase 9)
- MN1 (MN1 proto-oncogene, transcriptional regulator)
- MSN (moesin)
- MX1 (MX dynamin like GTPase 1)
- MX2 (MX dynamin like GTPase 2)
- NAV2 (neuron navigator 2)
- NID1 (nidogen 1)
- NOTCH3 (notch receptor 3)
- NUP62 (nucleoporin 62)
- PAFAH1B1 (platelet activating factor acetylhydrolase 1b regulatory subunit 1)
- PDE4B (phosphodiesterase 4B)
- PIP (prolactin induced protein)
- PRKCA (protein kinase C alpha)
- PSRC1 (proline and serine rich coiled-coil 1)
- RAB15 (RAB15, member RAS oncogene family)
- REG1A (regenerating family member 1 alpha)
- REG3A (regenerating family member 3 alpha)
- RGS1 (regulator of G protein signaling 1)
- RNF128 (ring finger protein 128)
- RNF144A (ring finger protein 144A)
- SDC1 (syndecan 1)
- SERPINB9 (serpin family B member 9)
- SRC (SRC proto-oncogene, non-receptor tyrosine kinase)
- SSH1 (slingshot protein phosphatase 1)
- TMEM255A (transmembrane protein 255A)
- TUBB2A (tubulin beta 2A class IIa)
- UBE3C (ubiquitin protein ligase E3C)
- VGLL4 (vestigial like family member 4)
- WT1 (WT1 transcription factor)
- XIST (X inactive specific transcript)
- ZFTA (zinc finger translocation associated)
- ZMIZ1 (zinc finger MIZ-type containing 1)
